CRCGN014_HEPG2_3H:A19
Homo sapiens, Harmonizome dataset Carcinogenome Chemical Perturbation Carcinogenicity Signatures

chlorpropamide 39.8 um perturbation at 3 h in HEPG2 (Carcinogenome)

Set type: small molecule perturbation
Association: gene-small molecule perturbation associations by differential expression of gene following small molecule perturbation
Measurement: gene expression by L1000 assay

Increased expression (35):
TIMM22, CBR3, MKNK1, PRAF2, UBQLN2, STIMATE, DIPK1A, GPATCH8, KIF20A, LPAR2, MMP1, GPC1, DNAJB2, NENF, NT5DC2, SRC, NXN, CCP110, TERT, USP6NL, SHC1, BAD, KLHL9, COG2, GPER1,
HOXA10, BNIP3, MAPKAPK2, C1QL1, PPIC, GFOD1, GALE, ADAR, POMGNT1, SLC50A1

Decreased expression (45):
- CCNH (cyclin H)
- VAT1 (vesicle amine transport 1)
- CDC20 (cell division cycle 20)
- OXA1L (OXA1L mitochondrial inner membrane insertase)
- DSG2 (desmoglein 2)
- PCNA (proliferating cell nuclear antigen)
- MAPK13 (mitogen-activated protein kinase 13)
- TXNRD1 (thioredoxin reductase 1)
- IARS2 (isoleucyl-tRNA synthetase 2, mitochondrial)
- ZNF586 (zinc finger protein 586)
- ZDHHC6 (zDHHC palmitoyltransferase 6)
- WDR7 (WD repeat domain 7)
- RPIA (ribose 5-phosphate isomerase A)
- HAT1 (histone acetyltransferase 1)
- DUSP11 (dual specificity phosphatase 11)
- DNAJC15 (DnaJ heat shock protein family (Hsp40) member C15)
- HERPUD1 (homocysteine inducible ER protein with ubiquitin like domain 1)
- TSEN2 (tRNA splicing endonuclease subunit 2)
- EIF5 (eukaryotic translation initiation factor 5)
- MPC2 (mitochondrial pyruvate carrier 2)
- MAP4K4 (mitogen-activated protein kinase kinase kinase kinase 4)
- PRCP (prolylcarboxypeptidase)
- ACAA1 (acetyl-CoA acyltransferase 1)
- TRIB2 (tribbles pseudokinase 2)
- NUP93 (nucleoporin 93)
- BICC1 (BicC family RNA binding protein 1)
- NDUFAF7 (NADH:ubiquinone oxidoreductase complex assembly factor 7)
- CAB39 (calcium binding protein 39)
- SLC2A6 (solute carrier family 2 member 6)
- ASAH1 (N-acylsphingosine amidohydrolase 1)
- TLR4 (toll like receptor 4)
- MBTD1 (mbt domain containing 1)
- SGK1 (serum/glucocorticoid regulated kinase 1)
- USP53 (ubiquitin specific peptidase 53)
- CDKN1B (cyclin dependent kinase inhibitor 1B)
- OSGIN2 (oxidative stress induced growth inhibitor family member 2)
- RALA (RAS like proto-oncogene A)
- KANSL1L (KAT8 regulatory NSL complex subunit 1 like)
- NAXD (NAD(P)HX dehydratase)
- P2RX5 (purinergic receptor P2X 5)
- SLC17A1 (solute carrier family 17 member 1)
- DNMT3A (DNA methyltransferase 3 alpha)
- SCAND1 (SCAN domain containing 1)
- FOXJ3 (forkhead box J3)
- LSM5 (LSM5 homolog, U6 small nuclear RNA and mRNA degradation associated)
